Organism: Homo sapiens
Source: Enrichr library Sciplex Drug Perturbation Signatures 2025
Set type: genes differentially expressed after treatment with a drug or compound
Resource: https://jaspar.elixir.no/

Up-regulated or higher (498):
AAK1, ABCA5, ABCC5, ADAMTS19, ADCY1, ADCY9, ADIPOR2, AFG1L, AGFG1, AGO4, AKAP1, AKAP9, ALCAM, ANKRD11, ANKRD12, ANKRD17, APLP2, APP, ARFGEF1, ARHGEF2, ARHGEF28, ARID2, ARL6IP5, ARMH4, ARPP19,
ARRB1, ASXL2, ATE1, ATF7IP, ATP6V1H, ATRX, ATXN2, ATXN2L, B3GALNT1, B3GALNT2, BAZ2A, BCAR1, BCAS1, BCAS3, BCAS4, BICD2, BICDL1, BOD1L1, BRAF, BRI3BP, BSG, BTBD9, CAB39L, CACNG4, CALCR,
CANT1, CAPN1, CAPN9, CBFA2T2, CCDC170, CCDC47, CCN5, CCNY, CCSER1, CCZ1B, CD151, CD59, CD63, CD9, CDC25C, CDC42BPB, CDK11B, CDK19, CDK6, CELSR2, CENPP, CEP104, CEP350, CERS2, CFAP161,
CFLAR, CHD9, CHST12, CKAP4, CLASP2, CLDN4, CLPTM1L, CLTC, CNBP, CNKSR3, CNOT10, CNOT2, COA1, COL12A1, COPB2, COQ10B, CPA6, CREB1, CREBBP, CRTC1, CRY1, CST3, CSTPP1, CTNND1, CTSD,
CUX1, CXXC5, CYB561, CYTH1, DCDC2, DDRGK1, DHCR7, DHX29, DHX36, DIAPH2, DIP2A, DNAJC10, DNASE2, DNMBP, DNMT1, DOCK7, DPY19L1, DRAM1, DTD1, DTNB, EEF1A2, EEFSEC, EEIG1, EIF4G3, ELAPOR1,
ELAPOR2, ELF3, ELOVL2, ELP2, EMC3, EMP2, EP300, EPB41L1, EPHA6, ERBB4, ERGIC3, ERMP1, ESR1, EXOC4, EZH2, FAAH2, FAM107B, FAM168A, FAM193A, FANCA, FANCI, FASN, FBP1, FBXW11, FGF13,
FHIT, FIGN, FLNB, FNDC10, FTL, FUT8, GALNTL6, GAN, GAPVD1, GAREM1, GARRE1, GATA3, GDE1, GIGYF2, GINM1, GLCCI1, GLG1, GLRA3, GNAI2, GNS, GPAA1, GPC6, GPR137C, GPRC5A, GREB1L,
GRHL2, GSK3B, GSN, GTF3A, GUSB, H2AC6, H4C8, HADHA, HDAC4, HDLBP, HECTD1, HERC4, HIP1, HIPK3, HIVEP3, HM13, HNRNPU, HOMER2, HOOK2, HS6ST1, HSPA8, HUWE1, HYOU1, ICA1, ICMT,
IGFBP4, IGFBP5, IGSF3, ILRUN, INSIG1, INVS, IQGAP1, ISOC1, ITFG1, ITPRID2, KCTD3, KDM4B, KIAA0319L, KIAA1958, KLF10, KLHDC10, KLHL22, KMT2C, KRT18, KRT19, KRT8, KTN1, LARP4, LARP4B, LARS1,
LGALS12, LLGL2, LMBR1, LMX1B, LPCAT3, LRBA, LRP1B, LURAP1L, LYPD6, LYPD6B, MACF1, MACROD2, MAFB, MAML3, MAN1A2, MAN1B1, MAN2A1, MAP3K1, MARCHF7, MBOAT7, MCC, MECOM, MED13, MEIS1, METTL9,
MFSD8, MGP, MIB1, MKLN1, MON2, MPP2, MROH1, MRTFB, MSI2, MUC16, MUSK, MYBL1, MYH14, MYOF, N4BP2, NAPSA, NBPF1, NCKAP5, NCOA1, NCOA4, NCOR1, NDC1, NDRG3, NECTIN1, NELFB,
NEO1, NFE2L1, NHSL1, NIN, NME3, NME4, NPNT, NR6A1, NRCAM, NRF1, NRG3, NSMCE2, NT5C2, NUCB2, NUP107, NUP153, OLA1, OSBPL9, P3H4, P4HB, PACS1, PALS1, PARD3, PARD3B, PCDHB16,
PCSK2, PCYOX1, PDE7A, PDS5A, PDS5B, PGCKA1, PGR, PHF20L1, PHKB, PHLPP2, PICALM, PIK3CB, PISD, PLCXD3, PLD3, PLEC, PLEKHA7, PLOD2, PMEPA1, POC1B, POLA2, POLR1A, PPP1CB, PPP1R12B, PPP1R13B,
PPP1R9B, PPP6R1, PRDM10, PRKCI, PRSS23, PRXL2A, PSD3, PSMB5, PSMD4, PSME4, PTK2, PTPN12, PTPRF, PTPRG, PTTG1IP, PUDP, QKI, QRSL1, R3HDM1, RAB3D, RAD51B, RAD9A, RALGAPA1, RARG, RDH11,
REEP3, REPS1, RERE, REV1, RFX7, RGS17, RGS6, RIC1, RMND5B, RNASEK, RNF24, RNF43, RPL15, RPL27, RPL28, RPL32, RPN2, RPS27, RPS28, RPS8, RRP36, RTCB, RTN3, RUFY2, SACK1B,
SAFB2, SAMD12, SASH1, SCAPER, SCD, SCUBE2, SERINC1, SERINC3, SF3B2, SFMBT2, SH3GL1, SLA2, SLC19A2, SLC24A3, SLC27A2, SLC2A1, SLC35E3, SLC35F6, SLC38A2, SLC39A6, SLC4A2, SLC6A14, SLCO3A1, SMARCC1, SMG1,
SMIM14, SMYD3, SNX2, SORT1, SOS2, SOX13, SPINT1, SPINT2, SPIRE1, SPTAN1, SRGAP1, SS18L1, SSH2, ST6GALNAC2, STARD10, STC2, STIM2, STIP1, STK38, STRN3, SUCO, SUFU, SUPT3H, SYNE2, TACC1,
TACSTD2, TANC2, TAPBP, TBC1D17, TBC1D5, TBC1D9, TBL1XR1, TBX2, TEAD1, TEX264, TGOLN2, THSD4, TIAL1, TIAM1, TKT, TLE3, TMBIM4, TMCC1, TMED10, TMEM123, TMEM131, TMEM165, TMEM18, TMEM64, TMEM97,
TMUB2, TNKS, TNRC18, TOM1L2, TPBG, TRAPPC9, TRERF1, TRIM4, TRIQK, TSLIG1, TTBK2, TTC17, TTF2, TUBB, TUBD1, TXNRD1, UBE2N, UBE2R2, UBL4A, UBR4, UBR5, UFD1, UGDH, UIMC1, ULK1,
UQCRFS1, USP12, USP32, USP34, VAV3, VDAC2, VPS13A, VPS13D, VPS8, VPS9D1, WAC, WDFY3, WWC1, WWOX, XBP1, ZDHHC4, ZFC3H1, ZFR, ZHX2, ZKSCAN1, ZNF718, ZNRF1, ZRANB1

Down-regulated or lower (499):
DLG5, CAPZB, NRP1, TOB2, ZNF789, RBM25, ACTN1, SLC25A21, ZFP64, RASGRP1, RAB1A, RPS16, HNRNPL, RPS4X, TMPRSS4, TCF7L2, TRPM7, RPL8, CTNND2, EIF2AK2, GAPDH, FZR1, RPS6KB1, IRF2BPL, KDM2A,
TEX2, ARHGDIA, BPTF, CBX3, PARP14, RAD23B, CCAR1, TOP1, SRBD1, SPIDR, RPS15A, GOLGA4, DDAH1, HNRNPAB, STK4, RIN2, EML4, TMEM120B, COXFA4, CEP95, MIDEAS, UBTF, NFAT5, PLXDC2, YWHAE,
MTCL2, KMT5B, UBE2K, KIF5B, ACTR3, DICER1, STAT3, EEF2, TCERG1, SLC7A2, EAPP, ARPC2, SERINC5, PDXK, SINHCAF, RNASEH2A, GRB2, DSTN, NT5DC1, RPL23A, RPL10A, EIF4B, MALRD1, PSMD5, H3-3B,
GLE1, RPL7A, DOP1B, SHISA9, MLXIP, RPS17, ZMYND8, PUM1, EIF2AK1, HSP90AB1, RPL4, ASAP1, SLC9A8, ZNF33A, TAF7, NAALADL2, NFIB, SERF2, NRIP1, KLHL20, BMPR2, RNF19A, ACBD6, ATXN7L1, DHX15,
RASSF8, MRPS25, NUFIP2, RNF168, MRPS18B, NOTCH2, AGTPBP1, NCOA3, RNF103-CHMP3, RLIM, CENPF, GPATCH2, PUS7, RSL1D1, TMEM150C, SCAI, SIL1, RBM39, PRPF40A, METTL16, STK24, GEMIN5, ANKFY1, WDPCP, ZNRF3,
CCDC57, PHF14, SOX4, SENP6, LARP1, KDM5B, BRIP1, LRMDA, NSD1, LDLR, NOP58, RPL29, HSPB1, BASP1, HEATR6, TMSB10, ATXN1, EIF5B, S100A10, CCDC6, WWP2, SMURF1, HNRNPA1, LITAF, ACSL3,
RAB22A, WDR73, MEIS2, DDX56, APOD, EGR1, APRT, UBXN7, ABR, FLNA, PSMA5, SEC11A, PLXNA4, SFPQ, ANO10, GPATCH8, TUBA1B, CSNK1G3, NHERF1, NDUFAF6, EDF1, PDLIM5, ARSG, LGALS3BP, METTL2A,
CRK, NAA15, SPTLC2, XPO4, PTPN1, PFDN4, MDM4, SVIL, APBB2, GPD2, RPS2, GALNT10, ATG7, PBX4, PPIG, NR3C1, ZNF251, CSDE1, RPL37, JARID2, AREG, TRIM44, B4GALT1, PRKDC, SNX6,
TASOR2, NVL, SYAP1, MYH9, ITGB4, TPM3, DDX6, HELZ, PPP1R15B, TOR1AIP2, ERC2, RPL39, CDK13, ISG15, RMDN1, SHTN1, RPL31, GATAD2B, MRPL13, WSB1, CSNK1A1, PDIA6, UBB, MAPKAPK2, MGA,
GFOD1, ENSA, TRIM56, GPATCH2L, YWHAB, XPO1, CHD7, MARK3, MAP4, KCNK1, MGRN1, VCL, PSMD6, RANBP17, GCN1, HIF1A, NUCKS1, EXT1, ADD1, TRNT1, ARID4A, RAD51C, LMNA, HIPK2, STK40,
AKAP13, FGF12, BCL2, BRCA2, PITPNA, MYO1B, IFITM3, LGR4, SPG11, MYO1E, USPL1, RBM47, COPB1, CHEK2, KPNA6, AMZ1, AGAP1, PFKL, GDI2, PRAG1, RPL35A, DSPP, NPAS3, TSEN2, SLC9A1,
RPS29, SRGAP2, KIAA1217, ATXN10, PLOD3, STX6, DAAM1, POGZ, SEMA3B, MACC1, RPTOR, SYT12, RAPGEF5, SKA2, MAP3K20, PIGL, ACTG1, OGA, PRDX5, DAPK3, ZFAND6, RBL1, TFF1, RAB2A, MAP3K7,
JPT1, PTPN3, SUCLG2, UBE3D, ZSWIM6, DDX50, RPS27A, CA12, ABLIM1, NECTIN2, PFKFB3, PAWR, CYRIB, MKI67, ANKS1A, ANAPC5, PITPNC1, GOLPH3L, TRPS1, UBE2D2, UBC, STAG2, CLIC4, BMP7, COA7,
IFI6, PRR11, TAGLN2, MRPS34, POTEF, UBE2E2, ASH1L, EPC1, PHACTR4, CCDC88C, PPP2R5C, PKN2, SIN3A, RPS24, BCL9L, WAPL, SIDT1, TMED8, GFRA1, DSCAM, ZRANB3, TENM3, RPS3, INPP4B, IMMP2L,
THEM4, TRA2A, CBL, CANX, PRKRIP1, AZIN1, RNF138, RFWD3, ZC3H13, KYNU, SLC6A4, LDLRAD3, EPHA4, MYO5C, PARD6B, PCED1B, TK1, AOPEP, TRIM37, PFN1, CTNNA1, NCOA2, WWP1, PROSER2, LCLAT1,
ANKRD50, SCAF11, ZNF518A, IGF1R, ATP9A, UBL3, SYT1, RBM28, ITGB5, H2AX, NHP2, RBPMS, APPBP2, RPS6, ITGB6, STAT1, ARHGAP12, SMARCA4, PPP2R3C, PKP4, LOC112694756, CEP15, PATJ, RPS14, ADAR,
TPM4, ORC5, AGO2, CBX1, FBXW7, TRIM33, TRIO, SCYL1, GCC2, TRAPPC12, LDLRAD4, ZNF791, GNB5, BAZ1A, YWHAZ, EZR, TBL1X, TPI1, ENOSF1, ERBIN, MYADM, USP3, MAP4K4, GPCPD1, PPP3CA,
HNRNPK, XPO6, CTNNB1, AP2B1, TLK2, KIF20B, BIRC6, CHLSN, NEBL, ENOX2, FAM120B, VMP1, SEMA3C, SLC43A2, SPPL2A, AGK, WDR70, TPM1, SIK2, CCND1, IQANK1, HLCS, SEPTIN9, MREG, SMAD3,
SAMD4B, MORC3, AP2M1, HSPA9, TUBB4B, RPS19, UBAP2, RNPS1, TRIM14, ASPM, ZC3H18, ABI2, PBX1, ETF1, SMCHD1, TLK1, MCM3AP, GABPB1, RPL12, ADGRG6, MARK4, CDV3, IFI27, BDP1, EIF3H,
PSME1, USP8, ACTN4, NCAM2, ATP2B1, LRIF1, GNPDA1, RNF115, TAOK3, TMSB4X, MGMT, HIVEP1, GSE1, RALY, NIPAL2, CTBP2, EPCAM, RBM3, SP3, DFFA, THBS1, PIP4K2A, ZBTB35, SDK1

Gene list: MCF7 SORAFENIB TOSYLATE 10NM 24H
